Gene set: BRD-K25320246_-666_MCF7_6.0_h_10.0_um
Species: Homo sapiens
Database: Harmonizome dataset LINCS L1000 CMAP Signatures of Differentially Expressed Genes for Small Molecules
Set type: small molecule perturbation
Association: gene-small molecule associations by differential expression of gene following small molecule perturbation
Measurement: gene expression by L1000 assay

Increased expression (31):
1060P11.3, CA12, TNFSF10, FPR1, CHST2, FGR, C5AR1, CD55, CDH6, PODXL, DUSP2, IMPA2, GPATCH8, SLC1A1, KRT6A, SCGB1D2, AKAP12, IGHD, SCGB2A2, CX3CR1, S100A9, S100A12, ALDH3A2, TMEM45A, IL1RN,
TMEM158, IRS2, RGS2, CRNN, KRT1, FADS1

Decreased expression (28):
COL16A1, COMP, THBS2, CDH3, STOM, NFIB, GOLGA8A, SOX9, GOLGA8B, FOS, ADD3, PLAU, HOXC6, COL15A1, HAPLN1, SFRP4, MMP9, GPNMB, LAMP5, PROM1, LAGE3, NPY, EPHA3, FGF13, FHL1,
TCF4, HHEX, INHBA
